Set: ALS (Amyotrophic Lateral Sclerosis) C0002736 mouse GSE4390 sample 389
Species: Mus musculus
Database: Enrichr library Disease Perturbations from GEO
Study: GSE4390
Set type: genes differentially expressed in disease samples or models against controls
Resource: http://www.ncbi.nlm.nih.gov/geo/

Up-regulated or higher (232):
A2m, Aamp, Abca2, Actb, Ahnak, Anxa2, Anxa5, Ap1s1, Apod, Apoe, Aqp4, Arhgdia, Arl2bp, Atp6v1g1, Atp9a, B2m, Basp1, Bin1, C1qa, C1qb, C1qc, C3, C4a, Capns1, Cd14,
Cd52, Cd59a, Cd63, Cd9, Cd99, Cebpa, Cebpd, Cfl1, Chchd10, Clu, Cnn3, Col1a2, Cox7a2l, Cox7c, Crybb2, Csf1r, Cst7, Ctnnd1, Ctsb, Ctsd, Ctss, Ctsz, Dbi, Dbndd2, Ddr1,
Dhrs1, Eef1a1, Fabp5, Fabp7, Fkbp8, Fscn1, Fth1, Ftl1-ps2, Fxyd1, Gdi1, Gfap, Git1, Glipr2, Gm11353, Gm6570, Gm9222, Gnai2, Gng5, Gpr12, Gpr37l1, Gpr50, Grb2, Grina, Gsn, Gstm1,
Gstp1, H1f10, H2-D1, Hba-a1, Hba-a2, Hbb-b1, Hbegf, Hcn2, Hdgf, Hgs, Hipk2, Hmgn1, Hoxb6, Htra1, Ifitm3, Igfbp2, Itpk1, Itpkb, Jkamp, Klc2, Klk6, Kmt5a, Krtap5-1, Lamp1, Laptm5,
Ldha, Lgals1, Lrp1, Ly6c1, Lyz2, Mapre3, Marcksl1, Med22, Mir686, Mpeg1, Msn, Msrb1, Mt1, Mt2, Mt3, Mthfs, Mylk, Mypop, Myrf, Nadk, Ndrg1, Ndufa5, Ndufc1, Ndufs5, Nfic,
Nicol1, Nomo1, Npc2, Oaz1-ps, Pabpc1, Padi2, Papss1, Pcdha12, Pcdhga10, Pcsk1n, Pdgfa, Pea15a, Penk, Plat, Polr2a, Ppdpf, Ppp1r18, Prdx1, Prdx6, Prdx6b, Prkaca, Prr13, Psat1, Ptms, Ptov1,
Rab6a, Rack1, Rae1, Ramp1, Rbp1, Rhoc, Rnaset2a, Rnf10, Rnf141, Rnf208, Rpl13, Rpl19, Rpl21, Rpl27a, Rpl27a-ps4, Rpl28, Rpl34, Rpl37, Rpl37a, Rpl41, Rpl5, Rpl6, Rpl7, Rpl7a, Rplp0,
Rplp1, Rps10, Rps11, Rps16-ps2, Rps18-ps6, Rps2, Rps23, Rps24, Rps26, Rps27a, Rps3, Rps3a1, Rps5, Rps6, Rps7, S100a13, S100a6, Scrg1, Sdhc, Selplg, Serpina3n, Sf3a2, Spp1, Slc22a17, Slc6a9,
Smdt1, Sncb, Snx3, Sod1, Sparc, Spock2, Sprr2g, Stat3, Surf4, Tagln2, Timm13, Tmed10, Tmem176a, Tmem176b, Tmem205, Tmem250, Tmsb4x, Tomm5, Tpt1, Tsc22d4, Tspo, Tubb4a, Txnrd3, Tyrobp, Unc50,
Vamp2, Wbp1, Wbp2, Ybx1, Ypel3, Zc3h3, Zfp385a

Down-regulated or lower (368):
Nr1d2, Arpc4, Sucla2, Eef1a2, Sox2, Ppia, Morf4l1, Epn1, Nars1, Sumo1, Ctnnb1, GM19558, Rap1gap, Rmnd5a, Gm10845, Mrfap1, Ube2d3, Itpr1, Retreg1, Prkcb, Prkar1a, Foxo3, Scd2, Usp5, Ppp2r2b,
Actg1, Gad1, Ubb, Nsf, Prkar1b, Rpl22l1, Pcnp, Ywhaz, Nefh, Mapk9, Syt2, Psmd11, Plp1, Hspa4l, Med27, Scn1a, Dnaja1, Scd1, Nckap1, Trim37, Dynlt1a, Rnf13, Tubb3, Tmed7, Ndrg4,
Cyfip2, Aldoc, Slc12a2, Pnkd, Tnrc6a, Tle5, Ddx5, Atp5mj, Hmgcs1, Serpini1, Acot7, Cox5b, Ndufs1, Ubl3, Calm1, Gm4983, Kif1a, Tuba1b, Syt1, Kcnq2, Dennd5a, Cbln1, Hsph1, Kif5c, Vamp1,
Rps27rt, Atp5f1e, Rnf167, Dmtn, Eif4a2, Gm14326, Aco2, Sacm1l, Arl6ip5, Dnaaf10, Atp5f1a, Hnrnph1, Rsrp1, Qdpr, Uhmk1, Gm3724, Rnf11, Gpi1, Psma3, Ina, Pja1, Sprr2e, Ckb, Ppp2r5c, Chmp4b,
Myl12a, Ubqln1, Ube2g1, Ca8, Eif4g3, Atp6v1c1, Ndn, Cplx1, Eid1, Ppp3ca, Usp9x, Copg1, Syt11, Kcnh2, Gatm, G3bp2, Arl6ip1, Extl3, Wdr82, Pgam1, Ugt8a, Entpd4, Calb2, Ociad1, Sparcl1,
Usp33, Tmx2, Tpi1, Amd2, Septin7, Tuba4a, Marchf6, Hspa5, Rtn3, Xpr1, Atp13a2, Slc4a3, Dynll1, Dock9, Nucks1, Cdh2, Mbp, Ap1ar, Rac1, Rad23b, Cdc50a, S100b, Plekhb2, Itm2a, Tuba1a,
Hprt1, Ywhah, Cstf2, Cox7b, Vapb, Fasn, Strn3, Tomm70a, Mgst3, Rgs8, Snap25, Spock1, Uqcrq, Kmt2e, Ghitm, Pvalb, Snap91, Gps1, Zfand5, Mdh2, Sqstm1, Cab39, Sptbn1, Dip2b, Cnbp,
Cadps, GM20341, Oga, Prnp, Ssr3, BC037034, Nefm, U2af2, Adarb1, Slc32a1, Map2, Smarca2, Aplp2, Sult4a1, Mapk8ip1, Ndfip1, Sptbn2, Mef2d, Gabrg2, Dpp6, Fgf1, Hsd17b12, Ubqln2, Uchl1, Tnk2,
Calm3, Plpp3, Csnk1a1, Atp5pf, Rtn4, Camk2b, Atp2a2, Aldh1a1, Gja1, Vamp4, Lrba, Inpp5a, Ddx17, Fyttd1, Ttc3, Tnks2, Ank3, Uqcrc2, Prepl, Mxd4, Arl5a, Gsk3a, Ndufab1, Dctn5, Calm2,
Pafah1b2, Aldoa, Macf1, Zranb2, Jund, Zwint, Nefl, Ptgds, 2900097C17RIK, Pdcd4, Nisch, Cog6, Cpe, Ap2m1, Qki, Rtn1, Plk3, Drg1, Sptan1, Atp5f1c, Mycbp2, Glrb, Mobp, Stxbp1, Hsp90aa1,
Csnk1g2, Herc1, Tsc22d1, Pafah1b1, Tspyl4, Hsd17b11, Fkbp2, Specc1, Reep5, Nek7, Tob1, Gapdh, Nrep, Cript, Ppid, Pcp4, Map1lc3a, Pfkm, Cbx6, Bcat1, Ppp1cb, Max, Rabac1, Ahcyl1, Morf4l2,
Ptges3, Osbpl1a, Rufy3, Coa3, Calb1, Hnrnpa2b1, Hp1bp3, Schip1, Ptprr, Apbb1, Ugcg, Cltc, Atp1a1, Sec23a, Itih3, Gabbr1, Zmat3, Idi1, Atxn2, Csrp1, Atp5po, Mpp3, Klhl9, Tgoln1, Cds2,
Tuba1c, Ywhag, Selenot, Arxes2, Dnm1, Bzw1, Csde1, Pcp4l1, Hpcal1, Zic1, Ndufs2, Chd4, Eif2s3x, Septin4, Dynll2, Gpm6b, Sun2, Gabra6, Ptp4a1, Rab18, Bsg, Ank1, Hacd3, Cops6, Gm11847,
Ubc, Pfn2, Enpp2, Rab5c, Skp1, Cox6c, Vsnl1, Rasgrf1, 2610042L04Rik, Resp18, Kcnab2, Nptn, Midn, Matr3, Rad21, Glul, Celf4, Kcnk1, Pgrmc1, Slc25a4, Tubb2a, Pcmt1, Slc6a1, Mbnl1, Mfhas1,
Meg3, Gdap1, Vbp1, Cox6a1, Psmb3, Gnai1, App, Nipsnap2, Kif1c, Ncdn, BC094435, Rap1gds1, Abhd16a, Ndufa9, Pdhb, Dstn, Actr2, Nap1l2
